Organism: Homo sapiens
Source: Enrichr library LINCS L1000 Chem Pert
Set type: genes differentially expressed after treatment with a drug or compound
Resource: https://clue.io/

Up-regulated or higher (66):
ABHD6, CDKN2A, ATP2B1, APMAP, AQP1, CDC14B, HAB1, INTS9, PLPBP, APLNR, PSG3, HMOX1, AKAP8L, GGCX, HUNK, ULK2, NCR1, TMEM230, MSX1, COMMD8, PRG4, AAK1, TANC2, ALDH7A1, ANAPC5,
BRD3OS, ZNF783, DNTTIP2, JMJD7, ENSA, CHAC1, KBTBD2, IER3, ZNHIT6, HLA-DRA, LSM14A, ABI2, IDH3A, ZWINT, IFNW1, DTX2, ENPP1, HTR5A, DKFZP434A062, CEP68, P2RY2, L1CAM, WBP1L, ZNHIT2, HSPA13,
CCDC86, POLR2I, KDELR2, CLU, ARID4B, KCND3, TBC1D1, SYNRG, RBCK1, EIF4B, BHLHE40, ZSWIM1, MARS1, MIA2, IDUA, YME1L1

Down-regulated or lower (17):
ADCY2, AP1M2, CACNA1I, CCDC22, CDK5RAP3, CHI3L1, CLDN7, CPNE6, FEZ2, GRID2, GTSE1, NIPSNAP1, NPC1, NR3C1, SMNDC1, TENT4A, ZNF451

Gene set: CPC018 MCF7 24H-ly 364947-10.0
